Organism: Homo sapiens
Source: Harmonizome dataset LINCS L1000 CMAP Signatures of Differentially Expressed Genes for Small Molecules
Set type: small molecule perturbation
Association: gene-small molecule associations by differential expression of gene following small molecule perturbation
Measurement: gene expression by L1000 assay

Increased expression (88):
- PALLD (palladin, cytoskeletal associated protein)
- CDKN1C (cyclin dependent kinase inhibitor 1C)
- PRKCA (protein kinase C alpha)
- MAGEA3 (MAGE family member A3)
- RTN3 (reticulon 3)
- GPD1L (glycerol-3-phosphate dehydrogenase 1 like)
- FKBP1B (FKBP prolyl isomerase 1B)
- VAT1 (vesicle amine transport 1)
- KDELR3 (KDEL endoplasmic reticulum protein retention receptor 3)
- DNAJC6 (DnaJ heat shock protein family (Hsp40) member C6)
- HTATIP2 (HIV-1 Tat interactive protein 2)
- MT1F (metallothionein 1F)
- GOLGA7 (golgin A7)
- IGFBP5 (insulin like growth factor binding protein 5)
- 1060P11.3
- RPS6KA1 (ribosomal protein S6 kinase A1)
- CHN2 (chimerin 2)
- ILK (integrin linked kinase)
- TSPYL5 (TSPY like 5)
- DHRS2 (dehydrogenase/reductase 2)
- TSLIG3A (tRNA splicing ligase complex subunit 3A)
- PRSS2 (serine protease 2)
- GLIPR1 (GLI pathogenesis related 1)
- PSAP (prosaposin)
- PTGDS (prostaglandin D2 synthase)
- CSRP1 (cysteine and glycine rich protein 1)
- GCH1 (GTP cyclohydrolase 1)
- INHBA (inhibin subunit beta A)
- RAP1GAP (RAP1 GTPase activating protein)
- JPT1 (Jupiter microtubule associated homolog 1)
- CD1E (CD1e molecule)
- JAM3 (junctional adhesion molecule 3)
- CHPT1 (choline phosphotransferase 1)
- WFS1 (wolframin ER transmembrane glycoprotein)
- TRAPPC4 (trafficking protein particle complex subunit 4)
- ABL1 (ABL proto-oncogene 1, non-receptor tyrosine kinase)
- FYB1 (FYN binding protein 1)
- GLRX (glutaredoxin)
- MT2A (metallothionein 2A)
- ACOT7 (acyl-CoA thioesterase 7)
- MT1H (metallothionein 1H)
- POLB (DNA polymerase beta)
- DAPK1 (death associated protein kinase 1)
- CR2 (complement C3d receptor 2)
- ITM2C (integral membrane protein 2C)
- SLC11A2 (solute carrier family 11 member 2)
- ADD3 (adducin 3)
- PRSS3 (serine protease 3)
- RGS2 (regulator of G protein signaling 2)
- SORL1 (sortilin related receptor 1)
- IGHM (immunoglobulin heavy constant mu)
- MT1X (metallothionein 1X)
- PRKACB (protein kinase cAMP-activated catalytic subunit beta)
- HSPB8 (heat shock protein family B (small) member 8)
- AFF1 (ALF transcription elongation factor 1)
- TSPAN13 (tetraspanin 13)
- RAB11FIP1 (RAB11 family interacting protein 1)
- ALDH1A2 (aldehyde dehydrogenase 1 family member A2)
- CYFIP2 (cytoplasmic FMR1 interacting protein 2)
- TIPARP (TCDD inducible poly(ADP-ribose) polymerase)
- GNAI2 (G protein subunit alpha i2)
- TUBA1A (tubulin alpha 1a)
- NOSIP (nitric oxide synthase interacting protein)
- MGST3 (microsomal glutathione S-transferase 3)
- TMT1A (thiol methyltransferase 1A)
- PTGER4 (prostaglandin E receptor 4)
- PLA2G15 (phospholipase A2 group XV)
- CALM1 (calmodulin 1)
- ME2 (malic enzyme 2)
- GNPTAB (N-acetylglucosamine-1-phosphate transferase subunits alpha and beta)
- TNFAIP3 (TNF alpha induced protein 3)
- ID1 (inhibitor of DNA binding 1)
- RRAS2 (RAS related 2)
- LPXN (leupaxin)
- NEBL (nebulette)
- MT1HL1 (metallothionein 1H like 1)
- RRP8 (ribosomal RNA processing 8)
- MT1E (metallothionein 1E)
- SLC1A1 (solute carrier family 1 member 1)
- FDFT1 (farnesyl-diphosphate farnesyltransferase 1)
- MT1G (metallothionein 1G)
- SFRP1 (secreted frizzled related protein 1)
- PRAME (PRAME nuclear receptor transcriptional regulator)
- STOM (stomatin)
- TXNIP (thioredoxin interacting protein)
- OSBPL8 (oxysterol binding protein like 8)
- CTSE (cathepsin E)
- EIF5A (eukaryotic translation initiation factor 5A)

Decreased expression (61):
- SMAD3 (SMAD family member 3)
- SLC7A11 (solute carrier family 7 member 11)
- NRIP1 (nuclear receptor interacting protein 1)
- LY6D (lymphocyte antigen 6 family member D)
- IGF1 (insulin like growth factor 1)
- S100A8 (S100 calcium binding protein A8)
- MAPK13 (mitogen-activated protein kinase 13)
- FASN (fatty acid synthase)
- PUF60 (poly(U) binding splicing factor 60)
- INAVA (innate immunity activator)
- GPX2 (glutathione peroxidase 2)
- S100A9 (S100 calcium binding protein A9)
- FOSL1 (FOS like 1, AP-1 transcription factor subunit)
- RAB38 (RAB38, member RAS oncogene family)
- ZIC1 (Zic family zinc finger 1)
- AKR1C2 (aldo-keto reductase family 1 member C2)
- KEAP1 (kelch like ECH associated protein 1)
- CXCR4 (C-X-C motif chemokine receptor 4)
- CCNE2 (cyclin E2)
- IGFBP7 (insulin like growth factor binding protein 7)
- MFAP5 (microfibril associated protein 5)
- CRABP2 (cellular retinoic acid binding protein 2)
- TLE1 (TLE family member 1, transcriptional corepressor)
- DST (dystonin)
- CADM1 (cell adhesion molecule 1)
- ZNF91 (zinc finger protein 91)
- LAPTM4B (lysosomal protein transmembrane 4 beta)
- BDH1 (3-hydroxybutyrate dehydrogenase 1)
- ARHGDIA (Rho GDP dissociation inhibitor alpha)
- CD93 (CD93 molecule)
- ACAT2 (acetyl-CoA acetyltransferase 2)
- ATF5 (activating transcription factor 5)
- CD44 (CD44 molecule (IN blood group))
- MUC5B (mucin 5B, oligomeric mucus/gel-forming)
- OBSL1 (obscurin like cytoskeletal adaptor 1)
- UBE2E3 (ubiquitin conjugating enzyme E2 E3)
- EREG (epiregulin)
- NUP62 (nucleoporin 62)
- IGFBP6 (insulin like growth factor binding protein 6)
- AZGP1 (alpha-2-glycoprotein 1, zinc-binding)
- PLK1 (polo like kinase 1)
- KRT14 (keratin 14)
- DACH1 (dachshund family transcription factor 1)
- HMGA2 (high mobility group AT-hook 2)
- PPP2R5E (protein phosphatase 2 regulatory subunit B'epsilon)
- TLCD3A (TLC domain containing 3A)
- PHLDA1 (pleckstrin homology like domain family A member 1)
- TFAP2A (transcription factor AP-2 alpha)
- AUTS2 (activator of transcription and developmental regulator AUTS2)
- MCM7 (minichromosome maintenance complex component 7)
- CX3CR1 (C-X3-C motif chemokine receptor 1)
- MSMB (microseminoprotein beta)
- S100A7 (S100 calcium binding protein A7)
- EFS (embryonal Fyn-associated substrate)
- CCND1 (cyclin D1)
- ADORA2B (adenosine A2b receptor)
- PTPN12 (protein tyrosine phosphatase non-receptor type 12)
- PIP (prolactin induced protein)
- KRT13 (keratin 13)
- MTA1 (metastasis associated 1)
- THBS1 (thrombospondin 1)

Gene list: BRD-K69840642_HDAC6 inhibitor ISOX_RMGI_6.0_h_10.0_um
